# AA-54-WG39_0.1uM

Organism: Homo sapiens
Source: Harmonizome dataset NIBR DRUG-seq U2OS MoA Box Gene Expression Profiles
Set type: drug perturbation
Association: gene-drug perturbation associations by differential expression of gene following drug perturbation
Measurement: gene expression by RNA-seq

Dose=0.1uM, 4-Aminobenzamide (Novartis, 76079)

Increased expression (7):
- GNG5 (G protein subunit gamma 5)
- EIF3F (eukaryotic translation initiation factor 3 subunit F)
- TRMT112 (tRNA methyltransferase activator subunit 11-2)
- MYL2 (myosin light chain 2)
- ALDH7A1 (aldehyde dehydrogenase 7 family member A1)
- VIM (vimentin)
- CDC20 (cell division cycle 20)

Decreased expression (1):
- ELAVL1 (ELAV like RNA binding protein 1)

Link: https://pubchem.ncbi.nlm.nih.gov/compound/76079
